Organism: Mus musculus
Source: Enrichr library Microbe Perturbations from GEO
Set type: genes differentially expressed after infection
Resource: http://www.ncbi.nlm.nih.gov/geo/

Up-regulated or higher (353):
Gm2026, 1110004F10Rik, Zfas1, Selenoh, A130014H13Rik, Sp140l1, A530040E14Rik, Ahcyl2, AI607873, Aif1, Akr1a1, Alox5ap, Anxa1, Anxa2, Anxa5, Atp5mg, Atp5mk, AW112010, B230307C23Rik, B230325K18Rik, B2m, BC005685, BC094916, Bcap29, Bcl2a1a,
Bcl2a1d, Bola2, Sp140l2, C1qb, C1qc, C3, Cadm1, Camp, Cap1, Casp4, Ccl5, Ccl9, Ccr2, Cd2ap, Cd38, Cd3d, Cd47, Cd5l, Cd63, Cd68, Cd69, Cd83, Cd86, Cd8a, Cd8b1,
Cdk5rap1, Chchd7, Chil3, Chmp4b, Cirbp, Clec4a3, Clec4d, Cmc1, Cops2, Cpne3, Cr2, Csf3r, Csprs, Ctla2a, Ctla2b, Ctla4, Ctso, Ctss, Cxcl2, Cxcr2, Cybb, Cytip, Dazap2, Dbi, Ddit4,
Ddx21, Ddx60, Dtx3l, Eef1b2, Eif2ak2, Eif4a1, Eif4h, Epsti1, Etfa, Etv6, Fcer1g, Fcgr1, Fundc2, Fus, Fxyd5, Fyb1, Gbp11, Gbp2, Gbp4, Gbp6, Gbp7, Gbp8, Gbp9, Gdap10, Gimap4,
Atp6-ps, Gm12250, Gm14305, Zfp1003, Gm14430, Gm4832, Gm5643, Hnrnpa1l2-ps2, Gm614, Gm7609, Gvin-ps3, Gvin-ps5, Gvin4, Gngt2, Gnl3, Lilrb4b, Gpr171, Gpr65, Gramd2b, Grn, Gsr, Gvin1, Gzma, Gzmb, H2-Eb2,
H2-Q6, H2-Q7, H2-Q8, H2-T10, H2-T23, H2-T24, H2-T22, H4c1, H4c14, H4c2, H4c3, H4c4, H4c9, Hcls1, Hcst, Herc6, Higd2a, Hmox1, Hnrnpa1, Hnrnpd, Hp, Ifit3b, Id2, Ier3, Ifi203,
Ifi205, Ifi27l2a, Ifi44, Ifi47, Ifih1, Ifit2, Ifit3, Ifitm1, Ifitm2, Ifitm3, Ifngr1, Igf1, Igsf6, Iigp1b, Il1b, Il1r2, Il2rb, IL1F9, Il6st, Il7r, Irf1, Irf7, Irf9, Irgm1, Irgm2,
Isg15, Kbtbd11, Klrd1, Lamp2, Lcn2, Lcp2, Ldha, Lgals1, Lgals3bp, Lgals9, Lilrb4a, LOC100038947, Lrg1, Lsm6, Ltf, Ly6c1, Ly6a, Lyz2, Marcks, Mir505, Mir682, Mir703, Mitd1, Mix23, Mmp8,
Ifi211, Mpeg1, Mpo, Mrpl33, Mrps34, Ms4a4c, Ms4a6b, Ms4a6c, Ms4a6d, Myc, Naa50, Nampt, Ndufa1, Ndufb6, Ngp, Nkg7, Nme2, Nmi, Nop58, Npc2, Npm1, Nucks1, Oas1a, Oas2, Oas3,
Oasl2, Or1o4, P2ry10, Pa2g4, Parp14, Pdcd10, Pdcd4, Pde7b, Pf4, Pfdn5, Pgd, Pgk1, Phf11a, Phf11c, Plac8, Plaur, Plek, Pnpla2, Ppa1, Ppbp, Ppia, Prdx1, Prps1, Psma2, Psma4,
Psma6, Psmb8, Psmb9, Psmd14, Psme2, Psme2b, Ptpn22, Ifi213, Ifi209, Rab8b, Rasgef1b, Rbm3, Retnlg, Rigi, Rn7sk, Rnf213, Rnf7, Rpa3, Rpl14, Rpl24, Rpl34-ps1, Rpl38, Rpl39, Rpl8, Rplp1,
Rps10, Rps11, Rps15, Rps15a, Rps15a-ps6, Rps18, Rps29, Rras2, Rs5-8s1, Rsad2, Rtp4, Runx3, S100a4, S100a6, S100a8, S100a9, Samsn1, Sat1, Sdhaf1, Selenow, Sell, Sesn1, Sf3a2, Sirpa, Skap2, Slc25a4,
Slc38a2, Slc40a1, Slfn1, Slfn2, Slfn4, Slfn8, Slpi, Snord22, Snord82, Snord87, Snrpe, Sp100, Sp140, Srgn, Sri, Stat1, Stat3, Stk17b, Sypl1, Tap1, Tcf7, Tgtp1, Thy1, Tlr7, Tmed2,
Tnfrsf18, Trafd1, Trim12c, Trim25, Trim30a, Trim30b, Trim30d, Trim5, Trim56, Tuba1c, Txk, Txn1, Txndc17, Txnip, Tyrobp, Ube2l3, Usp18, Vcam1, Vps25, Wdr83os, Wfdc17, Xaf1, Xrn2, Zbp1, Zfp1,
Zfp36l2, Zfp51

Down-regulated or lower (247):
Gypa, Bpgm, Hnrnph3, Safb, Rnf113a2, Cd2, Anp32a, Dctn5, Fkbp4, Hdac9, Zfp622, Fcmr, Rab7, Amy2a5, Luc7l2, Cyb561a3, Add3, Ahsp, Rab24, Ly6d, Sh3bp5, Arl1, Cert1, Polg2, Cd180,
Ythdc1, St13, Ikzf3, Calm1, Tfrc, Gga2, Atp6v0b, Hba-a1, Hbb-bt, Supt4b, Gtf2a1, Ccr7, Kmt2a, Ube2i, Ypel5, Mcoln1, Itsn2, S1pr1, Agbl5, Jun, Ca2, Stip1, D130062J21Rik, Ncoa3, Btg2,
Rasgrp2, Sub1, Smap2, Slc25a51, Zfp207, Sfpq, Papolg, Psmc5, Slc25a37, HIST1H2AP, Ogt, Pnisr, Iglc3, Fcrla, Cd24a, H2-Ob, Ywhah, Sec11a, Igkv1-117, Arid1a, Klf6, Rgs2, Creb1, Fam177a, Tra2a,
Clk1, Syk, Ttc1, Fcer2a, H2ac7, Egr1, Cd53, Prpf4b, Cd37, Cd55, Chst3, Chtf8, Prkcd, Clk4, Hspd1, Ddx17, Rmc1, Frat2, Ltb, Hemgn, Baz1b, Bhlhe41, Prdx2, BC031181, Rbm5,
Hsp90aa1, Cd79b, Cd72, Klhl24, H2ac11, Dnaja1, Fos, Ier5, Gpx1, Paip2, Dhx16, Far1, Med13, Pnn, H2bc6, Serinc3, Mettl3, Jarid2, Cd36, Spop, Zmym5, Arpc5l, Cdkn1b, Rn4.5s, Iqgap1,
Lsp1, Brwd1, Nedd4, Ralgps2, Bsdc1, Spib, Myadm, Nap1l1, Add1, Usf2, Nxf1, Zfp87, Sike1, Snx2, Fosb, Slc15a4, H2ac23, Plk2, Supt20, Ddx46, Zfc3h1, B3gnt5, Cd22, Rsrc2, Ppp1r15a,
Zbtb10, Cd19, Rn18s, Rnase6, Vezf1, Msn, Xkrx, Eif4a2, Fchsd2, Xpo7, Hspa8, Lbh, Zfp831, Hhex, Ddx5, D8Ertd738e, Pten, Aldh1a1, Syvn1, Dusp6, Cpox, Erdr1x, Hsp90ab1, Ms4a1, 4632427E13Rik,
Dnajb9, Tmod3, Glcci1, Bcl11a, Hnrnph1, Cpeb4, Smim14, Ctse, Luc7l3, Ggnbp2, Adgre5, Arl6ip1, Kmo, Siglecg, Ca1, S100a10, Srsf1, Smg1, Malt1, Dynll1, Kmt2c, Zcchc9, Swap70, Slc4a1, Mcl1,
Hnrnpf, Cldn13, AI503316, Hsp90b1, Nckap1l, Krtap5-3, Cpsf2, Rpl26, Pik3c2b, Chordc1, Igkv6-23, Ep300, Ahsa1, Ppp1r12a, LOC433053, H1f2, H3f5, Cmah, Dnajb4, Canx, Gatad2b, Glrx2, Pgap1, Macf1, Klf2,
Ceacam1, Tug1, Mtss1, Rhob, H2ac25, Dnajc7, Hbb-b1, Ptpn6, Snord3b4, Dnajb1, Ost4, Msl2, Rbm39, Strbp, Cox6b1, Map4k1, Amy2a4, Man1a2, Calr, Hsph1, Tnfrsf13c, Otud1

Set: influenza A_mouse_spleen, 5 days post-infection_GSE57454_microbe:322
Study: GSE57454
